CPC001 HA1E 24H-lylamine hydrochloride-10.0
Homo sapiens, Enrichr library LINCS L1000 Chem Pert

Set type: genes differentially expressed after treatment with a drug or compound
Resource: https://clue.io/

Up-regulated or higher (148):
MAPRE3, ADAM23, GTF3C2, BCL2L10, CFH, RFX1, PRAF2, CDH3, FAM153A, ATXN10, ACTL7A, PLA2G2E, SLC22A1, BATF, CRY2, SH3BP5, PLS1, GET1, AKT3, CCR9, CDC42EP4, ALDH7A1, AQP1, DSG2, CALU,
ESR1, PRPH, DPM2, RUSF1, SLC3A2, HFE, UTP14A, UBR5, APOE, CBFA2T2, SMC1A, PLXNA1, MAGOHB, CCL25, NOTCH1, SSTR3, LEPR, UBE2C, ANK2, COL1A1, AQP7, ALG12, COG2, ITFG2, JPT2,
BDH2, ENDOU, IMPG1, CCDC144A, KRT4, CROCCP3, RUVBL1, PPP1CA, CCP110, ITGA2B, RTN3, ARHGAP28, NAXD, CLIP1, ADAMTS7, GRIK1, HDAC6, COL4A3, CHRDL1, HTR5A, CHP2, CD81, ANKRD12, CAPG, GABRP,
CEP76, ARHGAP19, AMIGO2, TFAP2A, UTP25, CD28, ALX3, DLEC1, ATG3, BCL10, DTL, MELK, TAPBPL, CHN1, IL17RC, DIRAS3, FRS2, IPPK, CLPX, PTPRF, NR0B1, RIMS2, PLP1, CACYBP, RPL18,
CACNA1D, FKBP1A, DNMT3L, CA4, NTRK2, CTF1, SLC38A6, ELAVL1, KDM4A, NR0B2, CA12, ELP4, CCDC15, ADCYAP1, DKK3, GYS1, EP300, CAD, ERC2, CLDN7, ENTREP3, CSF3R, TAX1BP1, RAD50, STK38,
AKR1C2, FERMT2, MBD3, ABCC5, FBLN1, BHLHE40, CGGBP1, C5, CDC40, PMAIP1, CDC45, DSC2, GNAT1, PTK2B, PLXDC1, KLHL27, EPHA3, NALF1, RBM12B, DDX18, CDK4, FAM149B1, ADAR

Down-regulated or lower (112):
- ACKR4 (atypical chemokine receptor 4)
- ACO2 (aconitase 2)
- ACSBG1 (acyl-CoA synthetase bubblegum family member 1)
- ACTL8 (actin like 8)
- ADA (adenosine deaminase)
- ADAM18 (ADAM metallopeptidase domain 18)
- ADAM3A (ADAM metallopeptidase domain 3A (pseudogene))
- ADCK2 (aarF domain containing kinase 2)
- ADCY2 (adenylate cyclase 2)
- AGK (acylglycerol kinase)
- AHSA1 (activator of HSP90 ATPase activity 1)
- AICDA (activation induced cytidine deaminase)
- AKAP13 (A-kinase anchoring protein 13)
- AKT1 (AKT serine/threonine kinase 1)
- ALG6 (ALG6 alpha-1,3-glucosyltransferase)
- ANGEL2 (angel homolog 2)
- AP3D1 (adaptor related protein complex 3 subunit delta 1)
- APC2 (APC regulator of Wnt signaling pathway 2)
- APRT (adenine phosphoribosyltransferase)
- ASB1 (ankyrin repeat and SOCS box containing 1)
- ASF1A (anti-silencing function 1A histone chaperone)
- ASIC2 (acid sensing ion channel subunit 2)
- ASS1 (argininosuccinate synthase 1)
- ATP2C1 (ATPase secretory pathway Ca2+ transporting 1)
- BCL7A (BAF chromatin remodeling complex subunit BCL7A)
- BCLAF1 (BCL2 associated transcription factor 1)
- BRD4 (bromodomain containing 4)
- BTD (biotinidase)
- C11orf71 (chromosome 11 open reading frame 71)
- C14orf93 (chromosome 14 open reading frame 93)
- CATSPERG (catsper channel auxiliary subunit gamma)
- CAV1 (caveolin 1)
- CBLB (Cbl proto-oncogene B)
- CCDC25 (coiled-coil domain containing 25)
- CCDC59 (coiled-coil domain containing 59)
- CCL18 (C-C motif chemokine ligand 18)
- CCNC (cyclin C)
- CCNF (cyclin F)
- CD55 (CD55 molecule (Cromer blood group))
- CDKN2D (cyclin dependent kinase inhibitor 2D)
- CENPN (centromere protein N)
- CETN2 (centrin 2)
- CFLAR (CASP8 and FADD like apoptosis regulator)
- CHML (CHM like Rab escort protein)
- CHRNA4 (cholinergic receptor nicotinic alpha 4 subunit)
- CILP (cartilage intermediate layer protein)
- CLSTN1 (calsyntenin 1)
- CNOT8 (CCR4-NOT transcription complex subunit 8)
- COPE (coat protein complex I subunit epsilon)
- COPZ2 (coat protein complex I subunit zeta 2)
- CRHR1 (corticotropin releasing hormone receptor 1)
- CTAG2 (cancer/testis antigen 2)
- CTDP1 (CTD phosphatase 1)
- CTDSP1 (CTD small phosphatase 1)
- CTSS (cathepsin S)
- CUL9 (cullin 9)
- CXCR3 (C-X-C motif chemokine receptor 3)
- CYP2A7 (cytochrome P450 family 2 subfamily A member 7)
- DHRS9 (dehydrogenase/reductase 9)
- EGFR (epidermal growth factor receptor)
- EIF3M (eukaryotic translation initiation factor 3 subunit M)
- ELOC (elongin C)
- EPB41L1 (erythrocyte membrane protein band 4.1 like 1)
- ESRRA (estrogen related receptor alpha)
- FGA (fibrinogen alpha chain)
- FIRRM (FIGNL1 interacting regulator of recombination and mitosis)
- FLAD1 (flavin adenine dinucleotide synthetase 1)
- FNDC4 (fibronectin type III domain containing 4)
- GAPDH (glyceraldehyde-3-phosphate dehydrogenase)
- GGA2 (golgi associated, gamma adaptin ear containing, ARF binding protein 2)
- GMFB (glia maturation factor beta)
- GORASP2 (golgi reassembly stacking protein 2)
- GUK1 (guanylate kinase 1)
- HADHA (hydroxyacyl-CoA dehydrogenase trifunctional multienzyme complex subunit alpha)
- HBB (hemoglobin subunit beta)
- HMGCS1 (3-hydroxy-3-methylglutaryl-CoA synthase 1)
- HNRNPA3 (heterogeneous nuclear ribonucleoprotein A3)
- ID3 (inhibitor of DNA binding 3)
- ID4 (inhibitor of DNA binding 4)
- IDH3G (isocitrate dehydrogenase (NAD(+)) 3 non-catalytic subunit gamma)
- IFI44L (interferon induced protein 44 like)
- IFT74 (intraflagellar transport 74)
- IQGAP1 (IQ motif containing GTPase activating protein 1)
- ISL1 (ISL LIM homeobox 1)
- JMJD7 (jumonji domain containing 7)
- KCTD5 (potassium channel tetramerization domain containing 5)
- LYRM1 (LYR motif containing 1)
- MAPKAPK2 (MAPK activated protein kinase 2)
- MIR9-1HG (MIR9-1 host gene)
- MPP3 (MAGUK p55 scaffold protein 3)
- NALF2 (NALCN channel auxiliary factor 2)
- NFATC4 (nuclear factor of activated T cells 4)
- NIBAN1 (niban apoptosis regulator 1)
- NTRK2 (neurotrophic receptor tyrosine kinase 2)
- NUP133 (nucleoporin 133)
- OXCT1 (3-oxoacid CoA-transferase 1)
- POLG2 (DNA polymerase gamma 2, accessory subunit)
- POP4 (POP4 ribonuclease P/MRP subunit)
- PPIA (peptidylprolyl isomerase A)
- PRCP (prolylcarboxypeptidase)
- PTPRC (protein tyrosine phosphatase receptor type C)
- PUM2 (pumilio RNA binding family member 2)
- REX1BD (required for excision 1-B domain containing)
- RGS2 (regulator of G protein signaling 2)
- SLC5A6 (solute carrier family 5 member 6)
- STAMBP (STAM binding protein)
- STAT5B (signal transducer and activator of transcription 5B)
- TAFAZZIN (tafazzin, phospholipid-lysophospholipid transacylase)
- TBC1D9B (TBC1 domain family member 9B)
- TSKU (tsukushi, small leucine rich proteoglycan)
- TWF2 (twinfilin actin binding protein 2)
- XBP1 (X-box binding protein 1)
